Set: GSE173873_8_v_3_stra8_mouse
Species: Mus musculus (genes given as human orthologs)
Database: Harmonizome dataset RummaGEO Gene Perturbation Signatures
Description: ko21 dmso replicate stra8 ko germ cell culture vs ko20 ra replicate stra8 ko germ cell culture (RummaGEO, )
Study: GSE173873
Link: https://rummageo.com/term-search?q=GSE173873
Set type: gene perturbation
Association: gene-gene perturbation associations by differential expression of genes across RNA-seq samples from NCBI GEO
Measurement: gene expression by RNA-seq

Increased expression (510):
ERG, GFPT2, FITM2, GRAP2, ACER2, AGPAT3, PKN3, RNF213, NOL4L, GABRD, C16orf54, GLTP, CMIP, LARP6, CHGA, SAMD4A, MCU, ZFYVE28, LAMA5, FZR1, TLCD3A, RCOR2, CCDC180, PLEKHA4, BLVRB,
UACA, IRAG2, SALL4, ZFHX3, RSPH1, CFAP92, VEGFA, ACACB, PLCG2, TMEM164, FRYL, SLC45A4, SLC46A2, SLC29A4, RCSD1, PLXDC2, SRCIN1, RNF24, GYPC, STARD6, ALPL, RELN, CDX1, IPO5, TMOD3,
UTP15, CAPN8, DLGAP2, SRGAP1, TMEM59L, NFIX, ACKR5, MAP3K13, ZMYM3, CREG2, PLXNB1, TM4SF5, THEMIS2, SLC5A4, NAV2, TMEM130, GREB1L, PIK3R6, LRP4, LGI3, NRIP1, GPR83, HOXB5, AOC3, ETS2,
NFYB, GPR142, RETREG3, CLDN4, MED11, BCL10, DNASE2, GALNT15, GOT1, LIPE, SOWAHB, SDK2, CD93, BTBD17, PFKFB4, TCP11L2, MBNL2, DOK4, SFRP5, APOA1, COMP, SLX1A, UBAP2, DEDD, SPRED2,
ADAMTS19, IGSF5, HIF3A, ACTN1, WDFY3, SH3D19, MYRIP, MPPED2, SHROOM3, CHCHD10, PAQR6, FAM163B, INTS3, LASP1, CNNM1, ZNF423, PTP4A3, REC8, HDAC8, RARB, DRC11L, VIPR1, FFAR2, SLC38A3, CCNJL,
ESRRA, ACACA, FGD3, AGFG1, RGL3, PLAT, TEX2, PLXDC1, ELOVL6, SMAD3, TLR3, BMP6, FBLIM1, USF3, SGSM1, INPP4A, ADCY5, FOLR1, KIRREL2, VWA1, SRRM4, MYH6, PDGFRB, EZR, CCDC42,
VSIR, SLC30A2, HLA-DOA, SPEN, MYO5B, GPRC5C, ARHGAP40, ARHGEF10, UNC5B, GADD45G, CCDC92B, FOXK1, TPH1, FAM171A1, SCN2B, CDC25C, LRBA, COL6A5, CTNNB1, HSPA5, SPATA13, PRKAR1B, ZMIZ2, PRKCH, CBS,
HUNK, DNASE1L3, PPP2R5A, LIMA1, SMAGP, KCNK5, SOX2, RBKS, FBXO10, KCTD14, BFSP1, TSPAN9, DHH, TM7SF3, MYO10, COL9A2, KLHL22, IRAK2, RGS3, DACT1, SLC12A7, CHST1, TBC1D4, L1TD1, ATP23,
PLEKHH2, DLGAP4, DENND3, MRAS, AGBL5, LAMTOR2, MLXIPL, CACNG6, CRISPLD2, MAP4K4, UPB1, CACNA1A, FGR, OSER1, IQGAP3, NECTIN1, SIK1, TPCN1, DACT2, CFAP74, ACTL7B, CEP164, ANKRD28, CRYAA, LPO,
ZBTB39, GPR157, LDHB, NR2C2, CCDC85C, EPOR, RBPMS, HVCN1, RARG, CIDEA, ALDH6A1, FHIP2A, EIF2AK4, ID1, TMPRSS6, RYR1, ATP1B3, B3GNT7, SRMS, STAC2, KDM2B, RNF2, EFCC1, SMG6, PLAAT1,
AFF1, PDE9A, TNFRSF25, TXNDC5, NGFR, FNDC5, COTL1, ETS1, CRTC3, GPR179, OPRD1, AK5, SLCO2A1, XYLB, ZNF618, MAB21L3, ARMCX4, ODAD3, CPM, ROM1, SEMA4C, PECAM1, N4BP2, XPOT, LRRC38,
MSI1, LAMB1, SET, TDRD3, PPP1R9B, SNAI1, ACOT11, CANT1, ZNF827, MAT2A, RAP1GAP2, C1QL4, PRDX5, PRKCZ, L1CAM, GJB1, TBATA, AIFM2, ERAS, IZUMO1R, NQO1, RASD1, WNT7A, MEAK7, DUSP2,
PKP3, PPDPF, FNBP1, RHOG, DTX1, ARHGEF2, MACROH2A1, OSBPL5, URI1, KBTBD11, SESN2, BCAT2, SHANK2, RAPGEF3, USP24, CD9, ARSI, ONECUT3, CHRND, KRT7, CHD5, ADAM9, DPPA2, MDFI, PAX7,
SIAH2, LY6G6D, CBLN3, POU5F1, LRRC9, CD19, ZMYND15, CFAP99, GFRA3, NPHS1, SIGIRR, CFL2, ACP5, CDAN1, SOX8, DNAH11, DENND10, GDF10, KIT, GRIP2, CYP26C1, MYO1E, ADGRA2, PTAR1, STRA8,
ACAA1, ZNF148, SLAIN2, GLIPR2, TKT, EXTL1, SPTBN4, SLC6A7, NTRK2, TMEM278, RESF1, SSTR2, DCBLD2, IRF2BPL, DOCK6, KCNG1, NACC1, PRTN3, PIM1, FADS6, KAZN, SSH1, CNTN2, MPV17L2, DNA2,
RBP1, UNC5CL, EEIG1, RASAL1, ATXN2, TMEM51, STOX1, FOXN4, SRC, RHCE, ELAVL3, HOXB1, SH3PXD2A, BCAN, GAN, MTOR, ANO1, SLC7A2, SEMA4A, CIROZ, CARD14, ACSF2, PPP1R1B, EIF3B, RTN4RL2,
TCERG1L, DDAH2, WT1, AVEN, PIPOX, TRIM58, RAB11FIP4, CLN8, ANO2, CLSTN1, DHRS3, RRAD, WDR91, CALCOCO2, NRSN1, ENPP4, PTF1A, CYP26A1, CORO1A, LIN28A, PLEKHA2, MYOM3, TOMM5, TINAGL1, VSTM4,
RPS6KA4, KHNYN, NID2, RAB11FIP5, ZDHHC2, BIK, ETNK2, SMOC1, QPRT, ATP6V1C2, MAMSTR, SEZ6, CHD1, SYNE3, SLC4A3, MGARP, PACSIN1, KIF19, IGSF21, ICE1, KRT27, SULF1, BOLA2B, EML2, STRA6,
FAM163A, SLC4A11, CACNA1G, SLC8B1, SHISA5, HR, LRRC49, GSC, ZNF106, CHST15, GOLGA7B, CLIC6, EDARADD, ANKRD23, U2AF1, HOXB13, SRPK1, IDO2, RFX8, RRBP1, BTN2A2, CERK, LTB, DHX58, TLE5,
KDM3B, TMA7, MAD1L1, ANKRD39, GPD1L, UBE2H, CACNA1I, NPR1, LAG3, NCOA3, PAX2, ALX4, WNT7B, TMEM217B, TLE6, ASB16, MLLT6, SEPTIN11, HOXB4, PBX2, ABAT, CAMK2N1, OAS3, NR6A1, RSAD2,
CA6, WNT8B, BCO1, CCDC88B, CCDC13, SHISAL1, GDAP1L1, ATP1A1, AKAP12, UNC93B1

Decreased expression (80):
ADGRE1, ADGRL1, ADGRL2, AMOT, ARFGEF3, ARHGAP29, ATP6V0D2, BARHL2, BBC3, BHLHE41, BOC, BRWD3, BTBD7, C14orf132, CACHD1, CD36, CLDN1, CLEC4D, CLEC7A, CLK1, COL15A1, CREBRF, CTSS, CYBB, CYP11A1,
CYP2U1, DNAH5, ELAVL2, EPHB1, FBXO32, FNBP1L, FOS, FREM1, FST, FYN, GAB2, GNB4, GPNMB, GRIK3, GRM7, HBP1, HMGN5, HSD3B1, ITGAX, KAT2B, KCND3, KIAA1671, KLF6, KLF7, KY,
LAPTM5, LRATD1, MAP3K5, MFSD6, MSR1, MTSS1, MXD4, MYPOP, NANOS2, NEIL3, NOVA2, NPY, NSD2, NXPE4, PALM3, PLK2, POU3F3, RASGRF1, RSPO2, SGK3, SH3BP4, STAT1, STAT3, SYNE4, TBC1D15,
THRB, TIPARP, TOX3, TYRO3, TYROBP
